Organism: Homo sapiens
Source: Enrichr library LINCS L1000 Chem Pert
Set type: genes differentially expressed after treatment with a drug or compound
Resource: https://clue.io/

Up-regulated or higher (24):
AASS, ACO2, ADH5, ALPK1, ANO10, APOC1, APOE, BICD2, BTF3P11, CD55, CEP76, COIL, COL10A1, EGFR, FLJ42627, GAPDH, GRN, JMJD7, MKNK1, NCR3, NKAPD1, PHKA1, REEP4, TLCD3A

Down-regulated or lower (21):
AKR1C1 ASMT ATF1 BHLHE40 CBS CHIC2 DRD1 EDNRB FSD1 HCG4B HLTF HNRNPH3 ITFG2 LPGAT1 MYO10 NOS3 NPAS2 NRCAM PHKB RIMS2 SLC38A6

Set: CPC001 PC3 6H-bapta-am-10.0
